Organism: Rattus norvegicus
Source: Enrichr library DrugMatrix
Set type: genes differentially expressed in rat or human cells and tissues after a compound
Resource: https://ntp.niehs.nih.gov/drugmatrix/

Up-regulated or higher (308):
Prpf6, Usp14, Arf4, Ddx50, Psmb4, Creld2, Copa, Rraga, Usp3, Tmem134, Stip1, Odc1, Syvn1, Iars1, Taldo1, Mrfap1, Ifrd1, Apoa1, Map2k1, Wars1, Pdia3, Gc, Prps1, Ube2f, LOC100912041,
Cacybp, Polr2i, Nploc4, Cops4, Eif2s1, Atp6ap2, Pdk4, Fam111a, Ptprj, Abcc2, Zfp36l1, Mrpl32, Rbis, Chchd6, Nsmce1, Psmd9, Arl8b, Pdrg1, Arpc1b, Tmem222, Dnajc3, Aox1, Stk10, Srxn1, Hspa13,
Tmbim6, Psmc2, Pdia4, Hspe1, Plaa, Pdia5, Ran, Psmb3, Adipor2, Arpin, Hspa8, Atf3, Tram1, Pmm2, Hadhb, Ccng1, Nsa2, Srp72, Sars1, Ttc1, Baat, Prph, Plk2, Ctsd, Lman2l,
Aldh3a2, Ldha, Gtpbp2, Cryab, Tceal9, Eef1b2, Spcs3, Pcsk7, Rnh1, Psma1, Psmc5, Lamtor1, Ak3, Mrps18b, Rpl39, Rps6, Pum3, Lman1, Canx, Csde1, Sec23b, Ssr1, Atp6v1h, Maml3, Psmb7,
Ssr3, Cyb5a, Tmem147, Tuba1b, Fip1l1, Ints14, Yars1, Osbp, Birc2, Pccb, Bloc1s2, Arfgap3, Hbs1l, Psmd13, Hnrnpk, Psmd2, Eif2s2, Manf, Sar1b, Gnpnat1, Imp3, Plpp5, Tubb5, Sdcbp, Ppan,
Sec11a, Ntmt1, Rpl6, Eif5, Impact, Snx5, Emc6, Ccn2, Ndufb11, Tmem39a, Copg1, Crem, Rps19, Npm1, Ppp1r15a, Rpl12, Rab6a, Sod1, Aifm1, Coa5, Plcg1, Zranb2, Cyp1a1, Amigo3, Tmed2,
Hspa5, Ccdc47, Tmed10, Psma6, Pmpca, Magt1, Psmd4, Rab5if, Sert1, Slc39a4, Vps25, Uso1, Pecr, Tagln, Rpl23, Zfp219, Higd2a, Rps20, Flna, Nap1l1, Isyna1, Use1, Cwc22, Ap3m1, Fam32a,
Psmd12, RGD1561181, Zwint, Tfg, Hsd3b7, RGD1563521, Cox6a2, Tepsin, Comtd1, Tnfrsf12a, Srm, Ssr2, Rbm39, Dnase2b, Bsg, Sdf2l1, Armcx3, Rhog, Mgat3, RGD1565157, Nsun2, Srsf5, Sf3b2, Yipf5, Lamp1,
Ngdn, Sec22b, Actl6a, Kansl2, Bag3, Bzw1, P4hb, Casp4, Plat, Rexo2, Tmem248, Asns, Jpt2, Serp1, Gdi2, Ccl2, Psat1, Gstp1, P4ha2, Pttg1ip, Rnf10, Mag, Fen1, Sts, Tln1,
Tubb4b, Gsta3, Eef1g, Ywhag, Glod5, Atp6v1c1, Nupr1, Slc16a1, Derl1, Psmc4, Tollip, Gsta2, Rnf181, Timm23, Azi2, Fads1, Rex1bd, Hmox1, Slc3a2, Rsl1d1, Wbp2, Ppp2r1b, Psma5, Banf1, Ubqln1,
Dnajb9, Tcp1, Rnps1, Lsm8, Scamp4, Tpt1, Psmd11, Cavin3, Usp5, Smim7, Ccdc86, Zfp655, Anp32e, Fkbp11, Pelo, Gadd45a, Lrrfip2, Abcf1, Chordc1, Thada, Haus8, Tmem14c, Reep6, Hprt1, Gpbp1,
Vdac2, Sec11c, Phb2, Kti12, Tspan31, Ppa1, Ube2b, Atg101, Txn1, Slu7, Psmd3, Hspb8, Lars1, Cxcl1, Gars1, Acsl4, Herpud1, Cisd1, Oser1, Nup93, Slc2a2, Grpel1, Psma2, Mtor, Mgmt,
Trappc2, Rps3a, Smim14, Commd6, Alb, Lcn2, Utp3, Ppp1r18

Down-regulated or lower (292):
Ube2r2, Creg1, Rps17, Avpr1a, Akr1c14, Psmb10, Pgam1, Rack1, Dohh, Ndfip1, Rrp7a, Wbp1l, Uap1l1, Eif3a, Pigr, Vdac3, Arl6ip5, Slc4a4, Pabir1, Sypl1, Abhd2, Kcna2, Fabp1, Cyp2c22, Lurap1l,
Cidea, Dram2, Adm, Kpna3, Gamt, Ninj1, Reln, Myo9b, Paics, Tpm4, Slc22a1, Tmem183a, Ube2z, Ugp2, Yme1l1, Acadl, Dynll1, Atp5mc3, Palm2akap2, Osgin1, Vmp1, Nme2, Tnfaip1, Stard10, Gypc,
Hdhd5, Lsr, Anxa5, Ugt2b15, Aatf, Atp6v1f, Havcr1, Cyp3a18, Isca2, Enc1, Pacc1, Mxd4, Eif4g2, Nipsnap3a, Tsen34, Gda, Plin3, Ndufb8, Serpina3c, Swi5, Cacul1, Fam162a, C9, Cxxc5, Tmem205,
Vtn, Alcam, Son, Mrpl27, Lgals3, Stk38, Gclc, Rnf130, Tbca, Prdx1, Ndufb10, Rbp1, Perp, Orm1, Lhpp, Selenop, A2m, Csrp1, Atp5po, Carhsp1, Ndufa3, Cyp1a2, Apoc1, Timm13, Rps11,
Cyp26b1, Pon1, Tgoln2, Ndufb5, Rpl29, LOC685548, Ttc19, Cyp3a23-3a1, Ebpl, Ptpn11, Bri3, Skap2, Adtrp, Atp5mc2, Cdh1, Hcfc1r1, Mat2b, Pah, Irf7, Clns1a, Nifk, Smad5, Kdelr1, Gbe1, Bud31,
Psme1, Lamp2, Atp5pb, Acta2, Glul, Arhgap8, Cd63, Jtb, Ybx3, Hrg, Rpl10, Lsm12, Slc40a1, Cdc42, Dusp2, Bkgd, Park7, Psmc1, Pdpk1, Cops6, Mal2, Gpat4, Apcs, Snrpel1, Rhoc,
Rpl10a, Vegfa, Lcat, Mfn2, Hp, Dstn, Mtpn, Dsp, Hmgn1, Serpina10, Pdcd6ip, C1s, Oxa1l, Plbd2, Ankrd13c, Phlda3, Hsd17b6, Ctsf, Ethe1, Apoa2, Serpina11, Guk1, Diaph1, Zfand6, Psme2,
Cdh17, Cxcl9, Ergic1, Fkbp1a, Txndc15, Dnaja2, Rps10, Apoe, Serpina3m, Tm4sf4, Hsbp1, C2, Agt, Sult1a1, Acad8, Hnrnpa1, Rhoa, Rcbtb2, Cnih4, Ndel1, Kank1, Myadm, Eci3, Plpp2, Calm2,
Dnpep, Pnpla2, Mif, Jun, S100a16, LOC100910973, Ube2g1, Wsb2, Macroh2a1, Atp5f1a, Cops9, Msrb1, Nfe2l2, Pdlim1, Uqcrh, Ybx1, Ei24, Anp32a, F10, Rps8, Cstb, Wdr1, Ctnnal1, Trim28, Itih3,
Fth1, Mrps16, Cideb, Comt, C1qbp, Ldhal1, Akr7a3, Sub1, Stat3, Pmvk, Selenow, Rps5, Clta, Ubl3, Kmt5a, Tfam, Gstm1, Depp1, Mgat4b, Ints13, Ppfibp1, Rnase4, Rbbp7, Atp5f1c, Ythdf3,
Mpst, Selenof, Wfdc2, Egln1, Serpina3n, Ptcd3, Chchd3, Dusp3, Acaa2, Tagln2, Sult1e1, Ptgr1, Tgm2, Rarres2, Rpl21, Cox5a, Lyplal1, Mpc1, Ipo7, Popdc2, Pgap6, Ttn, Ces1c, Cyp2c6, Ephx1,
Fbxw5, Gpnmb, Cfl1, C13h1orf115, Nr0b2, Rab11a, Pon2, Abcb11, Atp5mf, Micos10, Mrpl16, Mtarc2, Cdv3l1, Serping1, Nme3, Tmem41a, Gtf2h5

Gene set: Carbon Tetrachloride-775 uM in DMSO-Rat-Primary rat hepatocytes-0.67d
